Proteomic Csf Leptomeningeal Metastases GSE141021 3
Homo sapiens, Enrichr library RNAseq Automatic GEO Signatures Human

Study: GSE141021
Set type: genes differentially expressed between conditions of a GEO RNA-seq study

Up-regulated or higher (250):
AAMDC, AC005943.2, AC090094.1, ACBD5, ACHE, ADAMTS1, ADAMTS6, ADGRB2, ADGRL2, AFAP1L1, AHRR, AIP, ALDH1A3, ANP32E, ATP5IF1, BCCIP, BCL7A, BCL9, BMS1, BRD3, BUB1B, C8orf88, CAMK2G, CCDC12, CCDC18,
CCDC9, CCNQ, CDC42EP4, CDH24, CDK11A, CDKN1B, CENPE, CENPF, CENPP, CENPW, CEP250, CETN3, CHORDC1, CITED1, CKAP4, CLSPN, CNTRL, COL9A3, CPAP, CSPP1, CSRP2, CWF19L2, DBN1, DDX46, DKC1,
DLGAP5, DLX1, DMTN, DNAJC2, DPF1, DRC4, DTX4, DYRK4, EIF4A2, EPHB4, ESCO2, ESF1, ETS2, EWSR1, FBXO5, FKBP4, FOXJ2, FRMD4B, FTSJ3, FXR1, G3BP2, GAD1, GATA2, GDF11, GOLIM4,
GPAT3, GPATCH4, H1-4, H1-5, H2AC11, H2AC12, H2AC16, H2AC21, H2AC8, H2BC11, H2BC14, H2BC15, H2BC17, H2BC21, H2BC5, H2BC7, H2BC8, H3C13, H4C1, H4C11, H4C13, H4C4, H4C5, HAUS1, HDAC3,
HES1, HIRIP3, HMG20B, HMGB2, HMGB3, HMGN2, HMGN3, HMGN5, HMMR, HMOX1, HNRNPA2B1, HNRNPUL2, HOXA4, HSPA1B, HSPH1, HTR7, ID1, ID3, IER5, IL2RB, KDM3A, KIF20B, L3MBTL3, LARP7, LAS1L,
LBH, LIG1, LIMD2, LMNB1, LPAR3, LRRC45, LSM14B, MACIR, MEX3B, MGAT2, MGST2, MIMS1, MIS18A, MIX23, MMP17, MMP2, MNS1, MTREX, MTRNR2L12, MYCBP, MYCL, NASP, NDNF, NECTIN1, NEK2,
NFATC2, NHERF2, NMI, NMT2, NOMO2, NPAS1, NQO1, NR2F1, ODF2, P4HA1, PBXIP1, PCDH7, PCDHGC3, PDCD5, PDE4A, PDGFA, PKDCC, PKNOX2, PLA2G7, PMP2, PNMA5, POLR3G, POLR3GL, POU3F2, PRC1,
PROX1, PRPF31, PSRC1, PTCH2, PTTG1, RAD54L, RASSF3, RBM24, RHEBL1, RIMBP3C, RIMKLB, RNF122, RP11-368J21.3, RP13-726E6.2, RP4-613B23.5, RP9, RPL3P4, RRBP1, RSRC1, RSRC2, RTN4RL1, RUMY3, SART1, SERPINH1, SERTAD4,
SHISA2, SIX4, SLC25A30, SMAD3, SMAD6, SMARCA2, SMC1A, SNAI2, SNRNP70, SNRPB2, SNX2, SOCS3, SOX4, SPAG5, SPC24, SPR, SUCLG2, TAF3, TBC1D31, TBX2, TCEAL3, TCHH, TENT5A, TET1, TEX15,
TFAP4, TGFB3, TJP2, TOPORS, TOR2A, TPBGL, TRIM74, TUB, TWSG1, TXN, TXNIP, TXNRD1, U2AF1, UACA, UBE2F-SCLY, UCHL5, UNG, VASN, WWTR1, XRCC3, ZCCHC24, ZNF138, ZNF267, ZNF395, ZWINT

Down-regulated or lower (250):
ABL2, AC096775.2, ACACB, ADO, ADSS2, AF011889.5, AGO3, AKNA, ANKRD45, APOBEC3A, ARAP2, ARFGEF2, ARFGEF3, ARHGAP26, ARHGAP31, ARHGEF17, ARHGEF35, ARHGEF40, ARMH3, ASIC4, ASNS, ATP5F1AP10, ATP6V0A4, ATP9A, BHLHE41,
BKGD, BLZF1, BMPR2, BTG1, C10orf55, C21orf91, CA13, CACUL1, CASD1, CBLB, CCDC71L, CD200, CD55, CDCP1, CDH19, CELF2, CFAP61, CH17-64J14.4, CHST12, COBL, CPEB2, CPPED1, CSF2RA, CTD-2192J16.22, CYFIP2,
CYTH3, DCUN1D3, DENND4C, DEPDC5, DET1, DIDO1, DNAH1, DOCK9, DRAM1, DTX3L, DUSP18, DUSP6, EGR2, EGR3, EIF2AK3, ELK4, ELOVL7, EPHA4, ERVMER34-1, FAM174B, FBXO25, FBXO38, FCAR, FKBP1A, FMN1,
FNIP2, FOSB, FSTL5, FYB1, GBA2, GDAP2, GNA13, GOT1, GPR108, GPR137B, GPR37, GS1-115G20.2, HECTD2, HEMK1, HERPUD1, HEY2, HMGA2, HSFX1, HYCC2, IKZF5, IL10, ILRUN, INO80D, IRF2BP2, IRF4,
ITGAX, ITPRID2, IZUMO2, JAG1, KATNIP, KCNAB3, KDM6B, KHDC1, KLF6, KLF7, KLHDC10, LAMA3, LCAT, LCP1, LHX4, LIF, LIN37, LMTK1, LNPEP, MADD, MAP3K1, MECP2, MED13, MNMIP1, MOB3A,
MPPED2, MSANTD1, MSL3B, MTPAP, MTUS1, MYO1D, NABP1, NARS2, NAV2, NBPF5P, NCOA5, NEDD4L, NEDD9, NFASC, NFAT5, NPC1, NR2C2, NRG2, NT5DC3, NUPR1, NUTM2E, OGDH, OTUB2, OTUD7B, PAFAH2,
PAG1, PANK3, PAPPA, PARP11, PATJ, PCDH12, PCNX4, PDE4D, PDE4DIP, PDPK1, PER1, PEX11B, PHYKPL, PIP4K2B, PKD1L1, PLA2G15, PLEKHG2, PLPP3, PLPP6, PMP22, PPARA, PPARGC1A, PPP1R10, PRKAB2, PTPN21,
RADX, RASA2, RC3H1, RGS17, RIMOC1, RNF14, RNF144A, RNF149, RNF24, RNPC3, RP11-33O4.2, RP11-381O7.3, RP11-544M22.13, RP11-62J1.3, RP5-1022E24.6, RPSAP52, RUBCNL, SCML4, SECISBP2, SEMA3C, SH3TC1, SH3TC2, SHROOM3, SIK3, SIRAL2,
SLC19A2, SLC22A15, SLC25A12, SLC25A16, SLC25A44, SLC30A7, SLC38A1, SLC39A10, SLC39A14, SLC41A2, SLC7A1, SMIM14, SORCS1, SPOCK2, SPRY1, ST3GAL5, SULT1C2, SYT11, TBC1D20, TBC1D25, TBC1D8, TCERG1L, TICAM2, TMEM127, TMEM268,
TNC, TNFAIP3, TNFRSF10B, TNFSF14, TNKS2, TNS1, TRAK2, TRIB3, TRIM22, TRIM69, TRMT10B, TSC22D1, TSC22D3, UBR1, UCP3, UGCG, UNC5C, USP34, USP53, UTP25, ZBTB37, ZBTB38, ZFAT, ZFP36, ZNF689
